Organism: Homo sapiens
Source: Enrichr library SysMyo Muscle Gene Sets
Set type: genes differentially expressed in disease samples or models against controls
Resource: http://sys-myo.rhcloud.com/

Down-regulated or lower (476):
ABCC6, ABTB2, AC243756.2, AC245389.1, ACADM, ACHE, ACO2, ACOT13, ACP1, ADK, ADTRP, AEBP2, AGGF1, AIMP1, AIMP2, AK2, AK3, AKAP19, AKTIP, ALAS1, ALDH1A1, ALKBH7, ANAPC1, ANAPC10, ANK1,
ANK2, ANKH, AP5M1, APLP2, APOO, APPL1, AQP1, ARFGEF1, ARHGEF7, ARID1B, ARL1, ARL5A, ARV1, ASB12, ASB2, ASF1A, ATAD1, ATG5, ATP2C1, ATP5F1A, ATP5F1B, ATP5LUBE2D3, ATP5MC3, ATP5MK, ATP5PB,
ATP5PF, ATP5PO, ATP6V1C1, ATP6V1F, ATPAF1, AUH, AURKAIP1, BAG1, BOLA3, BTN3A1, C18orf32, C1QBP, C6orf136, CA4, CANX, CAPNS1, CBX3, CCHCR1, CCZ1, CCZ1B, CDK16, CENPV, CFL2, CHCHD10, CHCHD3,
CIAO2A, CIBAR1, CKMT2, CLIC4, CLINT1, CMC1, CMC2, CNIH4, CNKSR2, COA1, COL5A2, COMMD10, COPS8, COQ3, COQ6, COQ9, COX11, COX20, COX4I1, COX5A, COX5B, COX7B, COX7C, COX8A, CRLS1,
CRYZ, CS, CSNK2A1, CYB5D2, CYC1, CYCS, DAB2, DAPK3, DCAF11, DDX54, DECR1, DENND10, DHRS4-AS1, DIMT1, DIRC2ARPC5L, DLAT, DLD, DMAC1, DMRT2, DNAJC19, DNAJC21, DNM1L, DRAM2, DSTN, DTNA,
DUSP13B, DVL3, ECHDC1, ECSIT, EEF1E1, EIF3J, EIF4E, EIF4E3, EIF4EBP1, ELOC, EMC4, EMCN, ENO1, EOLA2, EPDR1, ERLEC1, ESRRA, ETFRF1, F8, FABP3, FAM162A, FASTKD1, FBXO3, FDFT1, FDX1,
FERMT2, FGD4, FH, FKBP1A, FLAD1, FLII, FLT1OXSM, FNTA, FOXK2, FUNDC2, FYTTD1, GATD3, GATM, GBA2, GBE1, GCSH, GDE1, GHITM, GHR, GLRX2, GLRX3, GLUD1, GNAI3, GNG5, GON7,
GOT1, GOT2, GRHPR, GRSF1, GSTK1, GTF2IRD2, GTF3C6, GYG1, HCCS, HDDC2, HERC4, HEXIM2, HIBADH, HIGD1A, HIKESHI, HMOX2, HOMER3, HSPA8, HSPA9, HSPE1, IAH1, ICAM2, IDH2, IDH3G, IFTAP,
INSIG1, IPO11, ISCA1, ISOC1, ITGA6, ITGA8, ITGB6, KCNJ11, KDELR2UXS1, KLC4, KLHDC3, KLHL6, KLHL7, KPNA4, KRR1, LACTB, LAMTOR5, LARS1, LRPPRC, LRRC39, LYPLA1, LYRM7, LYSET, MAP2K2, MAP2K4,
MAPKAP1, MAPRE3, MBNL2, MCEE, MCUR1, MDH1, MDH2, ME2, MECR, MET, METTL2A, MFF, MFN1, MGST3, MIA2, MICOS10, MIMS1, MLF2, MLX, MMADHC, MOB3C, MOCS2, MPC1, MPC2, MPP7,
MRPL12, MRPL13, MRPL15, MRPL18, MRPL3, MRPL34, MRPL36, MRPL39NKIRAS2, MRPL4, MRPL41, MRPL47, MRPS12, MRPS15, MRPS18A, MRPS18B, MRPS28, MRPS30, MRPS33, MRPS7, MRS2, MSI2, MTCH2, MTLN, MTMR3, MTMR8,
MTO1, MTRES1, MTRR, MTX2, MYNN, MYOM3, NAMPT, NCK1, NDFIP1, NDUFA10, NDUFA12, NDUFA6, NDUFAF4, NDUFAF5, NDUFAF6BLOC1S2, NDUFB10, NDUFB4, NDUFB5, NDUFB8, NDUFC1, NDUFS1, NDUFS2, NDUFS3, NDUFS8, NDUFV2,
NDUFV3, NFIB, NID1, NIPSNAP2, NNT, NOP16, NPHP1, NPM3, NRP1, NUCB1, NUDT16, NUDT4, NUDT6, OSTC, OXR1, PAIP2, PAPOLA, PARVB, PATL1, PCBP2, PCGF5, PDCD2, PDCD5, PDE3A, PDHA1,
PDHB, PDHX, PEA15, PEDS1, PELO, PEX2, PGK1, PHACTR2, PHB1, PKIA, PLCL1NREP, PLN, PNO1, PNPT1, POLI, POLR2K, PPA1, PPARA, PPIC, PPID, PPIF, PPP2CB, PPP2R5C, PPP2R5D, PPTC7,
PRADC1, PRDX2, PSMA1, PSME3, PSME4, PSMF1, PTAR1, PTGR1, PTPN3, PTRHD1, PTS, QTMAN, RAB18, RAB1A, RAB4A, RAB7A, RABL3, RASSF8, RHOQ, RMDN1, RMP64, RNF10, RNF14, RNF5, RNF7,
RP11-140L24.4, RP11-407N17.3, RPL31, RPRD1A, RRAS2, RTCA, RXRG, SAMM50, SATL1, SCN4B, SCOC, SCP2, SCRN3, SCYL2, SDHB, SDHC, SEMA3C, SENP2, SERF2, SH3KBP1, SIAE, SIRAL1, SLAIN2, SLC12A2, SLC14A1,
SLC16A1, SLC16A3, SLC25A11, SLC25A3, SLC25A4, SLC25A40, SLC25A46, SLC35F5, SLC40A1, SLC6A8, SLMAP, SMIM7, SNX3, SNX5, SOX5, SOX7, SPATS2L, SPG7, SRPRBCA2, SS18, ST6GALNAC2, STOM, STRADB, SUCLA2, SUPT7L,
SURF4, TACC1, TBCK, TECR, TECRP1, TFDP1, TFRC, TIMM17A, TIMM21, TIMM50, TM4SF1, TM6SF1, TM9SF2, TMBIM4, TMED2, TMEM126A, TMEM167A, TMEM189-UBE2V1PSENEN, TMEM230, TMEM33, TNS2, TPD52L1, TPI1, TPRKB, TRAM1,
TSPAN31, TUBG1, UBE2A, UCHL3, UQCR10, UQCRB, UQCRC1, UQCRC2, UQCRFS1, UQCRH, USP15, USP28, VAMP7, VDAC2, VDAC3, VEGFA, VGLL3, VLDLR, VTI1B, WDR26, WDR4, WDR41, WDR45, WIPI1, WSB2,
XTBD1

Gene list: MGS160 Human female vastus lateralis aging v young PMID 15036396
Study: PMID:15036396
